Gene list: CPC013 A375 6H-BRD-K19166598-10.0
Species: Homo sapiens
Database: Enrichr library LINCS L1000 Chem Pert
Set type: genes differentially expressed after treatment with a drug or compound
Resource: https://clue.io/

Up-regulated or higher (69):
- AASS (aminoadipate-semialdehyde synthase)
- ADCY2 (adenylate cyclase 2)
- ADH5 (alcohol dehydrogenase 5 (class III), chi polypeptide)
- AMDHD2 (amidohydrolase domain containing 2)
- ANKRA2 (ankyrin repeat family A member 2)
- AP1S1 (adaptor related protein complex 1 subunit sigma 1)
- AP2S1 (adaptor related protein complex 2 subunit sigma 1)
- APOC1 (apolipoprotein C1)
- AQP1 (aquaporin 1 (Colton blood group))
- ARHGAP26 (Rho GTPase activating protein 26)
- ARHGAP28 (Rho GTPase activating protein 28)
- ARHGAP33 (Rho GTPase activating protein 33)
- ARHGAP35 (Rho GTPase activating protein 35)
- ARID5B (AT-rich interaction domain 5B)
- ARMCX6 (armadillo repeat containing X-linked 6)
- ASMT (acetylserotonin O-methyltransferase)
- ASPH (aspartate beta-hydroxylase)
- ASRGL1 (asparaginase and isoaspartyl peptidase 1)
- ATN1 (atrophin 1)
- ATP2B1 (ATPase plasma membrane Ca2+ transporting 1)
- BCKDK (branched chain keto acid dehydrogenase kinase)
- BCL10 (BCL10 immune signaling adaptor)
- C2CD5 (C2 calcium dependent domain containing 5)
- CARMIL1 (capping protein regulator and myosin 1 linker 1)
- CCHCR1 (coiled-coil alpha-helical rod protein 1)
- CCL25 (C-C motif chemokine ligand 25)
- CCR9 (C-C motif chemokine receptor 9)
- CDHR1 (cadherin related family member 1)
- CHRNG (cholinergic receptor nicotinic gamma subunit)
- COL8A2 (collagen type VIII alpha 2 chain)
- COPZ2 (coat protein complex I subunit zeta 2)
- CTF1 (cardiotrophin 1)
- DCTD (dCMP deaminase)
- DNAH9 (dynein axonemal heavy chain 9)
- DNAI2 (dynein axonemal intermediate chain 2)
- DSG2 (desmoglein 2)
- DTNA (dystrobrevin alpha)
- EI24 (EI24 autophagy associated transmembrane protein)
- EIF4B (eukaryotic translation initiation factor 4B)
- EMC7 (ER membrane protein complex subunit 7)
- FBXL12 (F-box and leucine rich repeat protein 12)
- FBXO9 (F-box protein 9)
- FERRY3 (FERRY endosomal RAB5 effector complex subunit 3)
- FLJ42627 (uncharacterized LOC645644)
- GPATCH1 (G-patch domain containing 1)
- GRID2 (glutamate ionotropic receptor delta type subunit 2)
- HAVCR1 (hepatitis A virus cellular receptor 1)
- HBB (hemoglobin subunit beta)
- HDAC6 (histone deacetylase 6)
- HOMER2 (homer scaffold protein 2)
- HSD17B11 (hydroxysteroid 17-beta dehydrogenase 11)
- JPT2 (Jupiter microtubule associated homolog 2)
- JUN (Jun proto-oncogene, AP-1 transcription factor subunit)
- LAP3 (leucine aminopeptidase 3)
- LSM14A (LSM14A mRNA processing body assembly factor)
- MAIP1 (matrix AAA peptidase interacting protein 1)
- MAP2K3 (mitogen-activated protein kinase kinase 3)
- MARS1 (methionyl-tRNA synthetase 1)
- MNAT1 (MNAT1 component of CDK activating kinase)
- NOTCH1 (notch receptor 1)
- NPRL3 (NPR3 like, GATOR1 complex subunit)
- PPP1CA (protein phosphatase 1 catalytic subunit alpha)
- PRAF2 (PRA1 domain family member 2)
- PTK2B (protein tyrosine kinase 2 beta)
- SMNDC1 (survival motor neuron domain containing 1)
- TAOK2 (TAO kinase 2)
- UBE2C (ubiquitin conjugating enzyme E2 C)
- UTP14A (UTP14A small subunit processome component)
- WASHC3 (WASH complex subunit 3)

Down-regulated or lower (30):
ADCK2, ADGRE5, ADK, AKR1C1, AKTIP, APOC4, APOE, ASF1A, ASGR2, ASS1, ATP6V0A1, CALCRL, CFAP68, CNOT6, COL18A1, CPSF7, CTNNA1, CUL4B, DDX19A, FAM120A, FOS, FXR1, GATA3, IGFBP1, MELK,
PPP1R17, PPP2R5D, PPWD1, PTPN1, TNFRSF21
